Silenced gene: CRBN
Species: Homo sapiens
Database: CM4AI KOLF21J CRISPRi Gene Perturbation Atlas, Harmonizome

Up-regulated genes (248):
SCML4, ARHGEF15, SLC30A2, CFAP43, PEBP4, UNC5A, KIF4B, ANK3, ARSA, CBFA2T3, H4C15, CES3, MAEA, PTGFR, CALCA, OR4M2, ENTPD2, PAGE4, ARHGAP20, CSTA, ELOVL6, RELN, DDX4, PLPP4, PPP1R3A,
TACSTD2, LY6G5C, ANGPTL1, NPR1, C1orf105, GOLGA6C, OTOA, MYO6, ZBTB42, AMBN, CD8B, ITGA10, SPEF1, PDLIM2, VN1R1, G2E3, FADD, CLCA1, ABCC9, CLCN1, FLNC, GRID1, RNF17, TMEM215, CEACAM5,
ZPBP, SFN, CCDC85A, SORD, CLIC5, MYOCOS, SKOR2, SGMS2, PXDC1, CIST1, CLCF1, SYTL5, SPATA22, UTF1, PMM1, NPAP1, CHDH, ZNF835, BMX, SLC17A1, MYT1L, TNFSF4, RBPMS2, VWA8, CYP26A1,
ASAH2, CD7, SMYD5, STX17, DLEC1, ANKRD50, KPNA7, SLITRK1, PRKN, VSX2, SQOR, PNLDC1, CUL5, DLK1, SPDYE2, POU4F1, FBXL7, APOA2, GPR149, CARD9, SLX1A, N4BP2, OTOS, ARRDC2, ZFP92,
SERPINA5, GH2, RXFP2, CD177, SVOP, STOML3, USP46, SPRR2E, ZNF550, ARSI, CA7, ANKRD62, PRTN3, RPS2, BTNL8, MED31, EIF4EBP1, TRIM38, DNAJC12, SHLD3, APLP1, C2CD4B, CCN3, MROH2A, CYP2C8,
RNH1, SLC26A9, FAM9C, SLC17A6, FPR3, CCNB3, KIF20A, UTS2, SLC28A2, IVNS1ABP, C4orf50, ULBP1, IER5, NR1I2, AQP3, CXCL1, GUCY2F, CCDC121, C8orf33, TMIGD2, EQTN, GPHA2, PPOX, SLC18A3, CLDN34,
ANKRD7, TEKT2, VAV1, POSTN, PITX2, VWA3A, SNX31, OR6B1, ARMH2, RBP1, NAA38, BSND, P2RY13, ASPG, TCL1B, ANKRD36B, MEP1A, CTSS, TMEM238L, USP35, PDZD7, NYAP2, MDFIC2, SIRPD, SPTBN4,
AKR1D1, MYH1, GLRB, CHRNB3, PGLYRP2, LRRC73, PECAM1, MT1M, OPRL1, CYP4A11, NPR3, SC5D, C19orf73, BDP1, MT1F, MRPL1, TRAPPC3L, GFI1B, WFDC11, MAST4, CFAP61, MEIG1, SUPT4H1, TDRD10, JPH1,
PSTPIP1, PADI3, SOWAHD, VWA7, RPL18, OPN1SW, GJD4, CHGB, SRGN, ATP5PF, SPINK6, CD300A, IL18R1, NDST4, LRRC3, ACOX2, SOCS3, MPV17L, ZNF491, BHLHA9, COA3, CD164L2, MOG, SLC4A1, CCDC152,
PRDM16, TMEM88, IMPG1, PDIA2, DUSP7, OCSTAMP, SLC6A3, OVGP1, OXER1, UFC1, ERBB4, LGALS2, C19orf53, OR2T8, PRR29, FAM135B, MSX2, TAL1, SLC35D3, LRRC32, KLK3, TEKTL1, ZACN
